# CPC014 HA1E 6H-hy-11006-10.0

Organism: Homo sapiens
Source: Enrichr library LINCS L1000 Chem Pert
Set type: genes differentially expressed after treatment with a drug or compound
Resource: https://clue.io/

Up-regulated or higher (82):
ACVR2B, ADAR, ADCK2, ADRA1A, AGL, AHCYL2, AK2, AP2S1, AP3S2, APRT, AQP4, ARHGAP6, ATOSB, BIRC2, C2CD2L, CA4, CALU, CAPN1, CAPN10, CCND2, CDC42BPA, CFH, CLCA2, CLEC4A, COPS7B,
COPS8, CRADD, CRAT, CTAGE11P, CTF1, CTSG, CUL5, DCPS, DEGS1, DNAJC22, DPT, ECD, EEF1D, EIF2D, EPHA3, ESR1, FERMT2, FLJ42627, FLRT3, FOXC2, GARRE1, GTF2H3, HDAC6, HIGD1B, IDUA,
IGFBP1, IL16, INE1, ITCH, KAZALD1, KCNK5, KCNQ1, LAMA1, NFIB, NOLC1, NOTCH1, NOX4, NPHP4, NR4A2, NUCB2, NUDT21, OR7E19P, PKP3, PRKCQ, PTMA, RASA1, RELB, RETREG2, SPACA9, TAF1A,
TCF12, TLCD3A, TM4SF1, TP53BP1, VAPB, WIPI1, XK

Down-regulated or lower (47):
- GAPDH (glyceraldehyde-3-phosphate dehydrogenase)
- KDELR2 (KDEL endoplasmic reticulum protein retention receptor 2)
- CEP97 (centrosomal protein 97)
- ATP6V1D (ATPase H+ transporting V1 subunit D)
- CRB1 (crumbs cell polarity complex component 1)
- AIMP2 (aminoacyl tRNA synthetase complex interacting multifunctional protein 2)
- CYP1A1 (cytochrome P450 family 1 subfamily A member 1)
- ERGIC3 (ERGIC and golgi 3)
- TOP2A (DNA topoisomerase II alpha)
- PIGB (phosphatidylinositol glycan anchor biosynthesis class B)
- BCR (BCR activator of RhoGEF and GTPase)
- B3GALT1 (beta-1,3-galactosyltransferase 1)
- ATP6V0E1 (ATPase H+ transporting V0 subunit e1)
- BRD4 (bromodomain containing 4)
- SLF2 (SMC5/6 complex localization factor 2)
- RPA3 (replication protein A3)
- PTPN1 (protein tyrosine phosphatase non-receptor type 1)
- RB1 (RB transcriptional corepressor 1)
- PCLAF (PCNA clamp associated factor)
- EP300 (EP300 lysine acetyltransferase)
- CASKIN2 (CASK interacting protein 2)
- HTR5A (5-hydroxytryptamine receptor 5A)
- VPS72 (vacuolar protein sorting 72 homolog)
- ABHD2 (abhydrolase domain containing 2, acylglycerol lipase)
- CHRNA4 (cholinergic receptor nicotinic alpha 4 subunit)
- PDE4DIP (phosphodiesterase 4D interacting protein)
- DCAF8 (DDB1 and CUL4 associated factor 8)
- ERLIN1 (ER lipid raft associated 1)
- GATA3 (GATA binding protein 3)
- AQP1 (aquaporin 1 (Colton blood group))
- CDHR1 (cadherin related family member 1)
- LMO4 (LIM domain only 4)
- DPP6 (dipeptidyl peptidase like 6)
- HEBP1 (heme binding protein 1)
- ALDOA (aldolase, fructose-bisphosphate A)
- APBA2 (amyloid beta precursor protein binding family A member 2)
- COL6A1 (collagen type VI alpha 1 chain)
- ZNF862 (zinc finger protein 862)
- ADCY2 (adenylate cyclase 2)
- EIF3M (eukaryotic translation initiation factor 3 subunit M)
- EFHD1 (EF-hand domain family member D1)
- GRAMD4 (GRAM domain containing 4)
- KIAA0485
- CORIN (corin, serine peptidase)
- ASAH1 (N-acylsphingosine amidohydrolase 1)
- TSKU (tsukushi, small leucine rich proteoglycan)
- ADH5 (alcohol dehydrogenase 5 (class III), chi polypeptide)
